Organism: Homo sapiens
Source: DSigDB
Evidence: expression signature from Connectivity Map microarrays

Down in MCF7 cells (2):
GNL3L, ZNF652

Up in MCF7 cells (1):
- S100A8 (S100 calcium binding protein A8)

Up in PC3 cells (5):
- IFI6 (interferon alpha inducible protein 6)
- SERPINA3 (serpin family A member 3)
- MX1 (MX dynamin like GTPase 1)
- IFITM2 (interferon induced transmembrane protein 2)
- IFITM1 (interferon induced transmembrane protein 1)

Compound: imipenem
